gefitinib-541
Homo sapiens, Harmonizome dataset CMAP Signatures of Differentially Expressed Genes for Small Molecules

Set type: small molecule perturbation
Association: gene-small molecule associations by differential expression of gene following small molecule perturbation
Measurement: gene expression by microarray

Increased expression (98):
- ZNF816 (zinc finger protein 816)
- PRDM11 (PR/SET domain 11)
- CENPA (centromere protein A)
- ASNS (asparagine synthetase (glutamine-hydrolyzing))
- STC2 (stanniocalcin 2)
- CAPN5 (calpain 5)
- SGK2 (serum/glucocorticoid regulated kinase 2)
- PRDX2 (peroxiredoxin 2)
- EFNB3 (ephrin B3)
- PIK3R2 (phosphoinositide-3-kinase regulatory subunit 2)
- ARAP1 (ArfGAP with RhoGAP domain, ankyrin repeat and PH domain 1)
- KAT6B (lysine acetyltransferase 6B)
- PLCD1 (phospholipase C delta 1)
- ZNF589 (zinc finger protein 589)
- CD1A (CD1a molecule)
- CHAC1 (ChaC glutathione specific gamma-glutamylcyclotransferase 1)
- ACOT11 (acyl-CoA thioesterase 11)
- C6 (complement C6)
- PHF24 (PHD finger protein 24)
- ELF4 (E74 like ETS transcription factor 4)
- SLC38A1 (solute carrier family 38 member 1)
- WHR1 (winged helix repair factor 1)
- PFDN4 (prefoldin subunit 4)
- LUZP1 (leucine zipper protein 1)
- PSAT1 (phosphoserine aminotransferase 1)
- ATF5 (activating transcription factor 5)
- TMEM134 (transmembrane protein 134)
- TIMM10B (translocase of inner mitochondrial membrane 10B)
- PRDM4 (PR/SET domain 4)
- CARS1 (cysteinyl-tRNA synthetase 1)
- TRIB3 (tribbles pseudokinase 3)
- PCK2 (phosphoenolpyruvate carboxykinase 2, mitochondrial)
- CD3E (CD3 epsilon subunit of T-cell receptor complex)
- INPP4A (inositol polyphosphate-4-phosphatase type I A)
- PSIP1 (PC4 and SRSF1 interacting protein 1)
- TSC22D3 (TSC22 domain family member 3)
- SBNO1 (strawberry notch homolog 1)
- COX5B (cytochrome c oxidase subunit 5B)
- RMND5B (required for meiotic nuclear division 5 homolog B)
- CCPG1 (cell cycle progression 1)
- TESMIN (testis expressed metallothionein like protein)
- PCDH11Y (protocadherin 11 Y-linked)
- TREML2 (triggering receptor expressed on myeloid cells like 2)
- DECR2 (2,4-dienoyl-CoA reductase 2)
- PTBP3 (polypyrimidine tract binding protein 3)
- LOC647070
- CHN2 (chimerin 2)
- DDIT4 (DNA damage inducible transcript 4)
- FYN (FYN proto-oncogene, Src family tyrosine kinase)
- RPS11 (ribosomal protein S11)
- HLA-DOA (major histocompatibility complex, class II, DO alpha)
- AURKC (aurora kinase C)
- ROCK2 (Rho associated coiled-coil containing protein kinase 2)
- SLC7A11 (solute carrier family 7 member 11)
- ZNF518A (zinc finger protein 518A)
- SLC25A37 (solute carrier family 25 member 37)
- ORAI2 (ORAI calcium release-activated calcium modulator 2)
- CYB561 (cytochrome b561)
- BCAT1 (branched chain amino acid transaminase 1)
- ATF4 (activating transcription factor 4)
- NIPAL2 (NIPA like domain containing 2)
- NXPH3 (neurexophilin 3)
- KIF21B (kinesin family member 21B)
- CTH (cystathionine gamma-lyase)
- GIPC1 (GIPC PDZ domain containing family member 1)
- SCML2 (Scm polycomb group protein like 2)
- PIMREG (PICALM interacting mitotic regulator)
- RPS28 (ribosomal protein S28)
- RPLP2 (ribosomal protein lateral stalk subunit P2)
- MAP3K20 (mitogen-activated protein kinase kinase kinase 20)
- RAB4B (RAB4B, member RAS oncogene family)
- ST6GAL1 (ST6 beta-galactoside alpha-2,6-sialyltransferase 1)
- CDK19 (cyclin dependent kinase 19)
- EPOR (erythropoietin receptor)
- GAST (gastrin)
- P2RX7 (purinergic receptor P2X 7)
- SLC5A5 (solute carrier family 5 member 5)
- TNFSF9 (TNF superfamily member 9)
- JAG1 (jagged canonical Notch ligand 1)
- SRPK2 (SRSF protein kinase 2)
- ACACB (acetyl-CoA carboxylase beta)
- CCR8 (C-C motif chemokine receptor 8)
- HTRA1 (HtrA serine peptidase 1)
- SPOCK2 (SPARC (osteonectin), cwcv and kazal like domains proteoglycan 2)
- NIBAN1 (niban apoptosis regulator 1)
- PXN (paxillin)
- CIDEC (cell death inducing DFFA like effector c)
- TAP2 (transporter 2, ATP binding cassette subfamily B member)
- EGR4 (early growth response 4)
- ZFYVE9 (zinc finger FYVE-type containing 9)
- KLF3 (KLF transcription factor 3)
- RHO (rhodopsin)
- GSK3A (glycogen synthase kinase 3 alpha)
- KDM6B (lysine demethylase 6B)
- ENTREP1 (endosomal transmembrane epsin interactor 1)
- OASL (2'-5'-oligoadenylate synthetase like)
- PTPN18 (protein tyrosine phosphatase non-receptor type 18)
- CHST10 (carbohydrate sulfotransferase 10)

Decreased expression (100):
- ACTN4 (actinin alpha 4)
- AHCTF1 (AT-hook containing transcription factor 1)
- AHSA1 (activator of HSP90 ATPase activity 1)
- AIRIM (AFG2 interacting ribosome maturation factor)
- ANKRD28 (ankyrin repeat domain 28)
- ARID5A (AT-rich interaction domain 5A)
- ATAD2 (ATPase family AAA domain containing 2)
- BCL7B (BAF chromatin remodeling complex subunit BCL7B)
- BPNT2 (3'(2'), 5'-bisphosphate nucleotidase 2)
- BSCL2 (BSCL2 lipid droplet biogenesis associated, seipin)
- C11ORF48
- CD82 (CD82 molecule)
- CDC73 (cell division cycle 73)
- CDK2AP1 (cyclin dependent kinase 2 associated protein 1)
- CDKN1B (cyclin dependent kinase inhibitor 1B)
- CHORDC1 (cysteine and histidine rich domain containing 1)
- CHRNA2 (cholinergic receptor nicotinic alpha 2 subunit)
- CLN6 (CLN6 transmembrane ER protein)
- CPOX (coproporphyrinogen oxidase)
- CRTAP (cartilage associated protein)
- CRYBB2P1 (crystallin beta B2 pseudogene 1)
- CUTC (cutC copper transporter)
- CX3CR1 (C-X3-C motif chemokine receptor 1)
- CYBRD1 (cytochrome b reductase 1)
- DENND4A (DENN domain containing 4A)
- DHRS7B (dehydrogenase/reductase 7B)
- DPYD (dihydropyrimidine dehydrogenase)
- DUSP2 (dual specificity phosphatase 2)
- ENDOG (endonuclease G)
- ENTR1 (endosome associated trafficking regulator 1)
- GBA1LP (glucosylceramidase beta 1 like, pseudogene)
- GEMIN6 (gem nuclear organelle associated protein 6)
- GLMN (glomulin)
- GMPPB (GDP-mannose pyrophosphorylase B)
- GPR35 (G protein-coupled receptor 35)
- GUCA1B (guanylate cyclase activator 1B)
- HDAC2 (histone deacetylase 2)
- HSPA4L (heat shock protein family A (Hsp70) member 4 like)
- IRF8 (interferon regulatory factor 8)
- ITPKB (inositol-trisphosphate 3-kinase B)
- KCNN2 (potassium calcium-activated channel subfamily N member 2)
- LRP5L (LDL receptor related protein 5 like (pseudogene))
- LTBR (lymphotoxin beta receptor)
- MACIR (macrophage immunometabolism regulator)
- MAPKBP1 (mitogen-activated protein kinase binding protein 1)
- MED4 (mediator complex subunit 4)
- MRPL33 (mitochondrial ribosomal protein L33)
- MSMO1 (methylsterol monooxygenase 1)
- MT1HL1 (metallothionein 1H like 1)
- NEFH (neurofilament heavy chain)
- NOC4L (nucleolar complex associated 4 homolog)
- NOL12 (nucleolar protein 12)
- NUP93 (nucleoporin 93)
- PLEKHM2 (pleckstrin homology and RUN domain containing M2)
- POP1 (POP1 ribonuclease P/MRP subunit)
- POR (cytochrome p450 oxidoreductase)
- PPOX (protoporphyrinogen oxidase)
- PSMC6 (proteasome 26S subunit, ATPase 6)
- RFTN1 (raftlin, lipid raft linker 1)
- RLIG1 (RNA 5'-phosphate and 3'-OH ligase 1)
- RNF111 (ring finger protein 111)
- SEC24B (SEC24 homolog B, COPII component)
- SH3GL1 (SH3 domain containing GRB2 like 1, endophilin A2)
- SIPA1 (signal-induced proliferation-associated 1)
- SLAMF7 (SLAM family member 7)
- SLBP (stem-loop histone mRNA binding protein)
- SLC10A3 (solute carrier family 10 member 3)
- SLC1A3 (solute carrier family 1 member 3)
- SLC25A24 (solute carrier family 25 member 24)
- SLC8B1 (solute carrier family 8 member B1)
- SMPDL3A (sphingomyelin phosphodiesterase acid like 3A)
- SRRD (SRR1 domain containing)
- STK26 (serine/threonine kinase 26)
- STN1 (STN1 subunit of CST complex)
- STXBP3 (syntaxin binding protein 3)
- SUSD6 (sushi domain containing 6)
- TCEAL4 (transcription elongation factor A like 4)
- TESK1 (testis associated actin remodelling kinase 1)
- TFB2M (transcription factor B2, mitochondrial)
- THOC1 (THO complex subunit 1)
- TMEM165 (transmembrane protein 165)
- TMEM184C (transmembrane protein 184C)
- TRMT13 (tRNA methyltransferase 13)
- TSSC4 (tumor suppressing subtransferable candidate 4)
- TTC4 (tetratricopeptide repeat domain 4)
- UBAC1 (UBA domain containing 1)
- UNC93B1 (unc-93B1 regulator of TLR signaling)
- URGCP (upregulator of cell proliferation)
- USP39 (ubiquitin specific peptidase 39)
- USP48 (ubiquitin specific peptidase 48)
- UTP3 (UTP3 small subunit processome component)
- WDR3 (WD repeat domain 3)
- WDR46 (WD repeat domain 46)
- WDR91 (WD repeat domain 91)
- XPA (XPA, DNA damage recognition and repair factor)
- YJU2 (YJU2 splicing factor homolog)
- YTHDF2 (YTH N6-methyladenosine RNA binding protein F2)
- ZNF124 (zinc finger protein 124)
- ZNF180 (zinc finger protein 180)
- ZNHIT6 (zinc finger HIT-type containing 6)
